# Sulfatinib_SW 1088

Organism: Homo sapiens
Source: Harmonizome dataset Tahoe Therapeutics Tahoe 100M Perturbation Atlas
Set type: drug perturbation
Association: gene-drug perturbation associations by differential expression of gene following drug perturbation
Measurement: gene expression by RNA-seq

Sulfatinib perturbation in SW 1088 cell line (Tahoe Therapeutics)

Increased expression (100):
- CXCL8 (C-X-C motif chemokine ligand 8)
- NAMPT (nicotinamide phosphoribosyltransferase)
- ELL2 (elongation factor for RNA polymerase II 2)
- TENT5A (terminal nucleotidyltransferase 5A)
- NRXN3 (neurexin 3)
- CDH13 (cadherin 13)
- CADM1 (cell adhesion molecule 1)
- CDH11 (cadherin 11)
- MYH9 (myosin heavy chain 9)
- ATP13A3 (ATPase 13A3)
- HYCC1 (hyccin PI4KA lipid kinase complex subunit 1)
- EFNA5 (ephrin A5)
- PDE4D (phosphodiesterase 4D)
- ANLN (anillin, actin binding protein)
- EPAS1 (endothelial PAS domain protein 1)
- IL6 (interleukin 6)
- NKTR (natural killer cell triggering receptor)
- STC1 (stanniocalcin 1)
- ERRFI1 (ERBB receptor feedback inhibitor 1)
- RABGEF1 (RAB guanine nucleotide exchange factor 1)
- KIAA1217 (KIAA1217)
- DLG1 (discs large MAGUK scaffold protein 1)
- TAB2 (TGF-beta activated kinase 1 (MAP3K7) binding protein 2)
- GOLGA4 (golgin A4)
- MAP3K2 (mitogen-activated protein kinase kinase kinase 2)
- ANTXR2 (ANTXR cell adhesion molecule 2)
- TRA2A (transformer 2 alpha homolog)
- TNS3 (tensin 3)
- GBE1 (1,4-alpha-glucan branching enzyme 1)
- UBE2D3 (ubiquitin conjugating enzyme E2 D3)
- AP3B1 (adaptor related protein complex 3 subunit beta 1)
- KCNMA1 (potassium calcium-activated channel subfamily M alpha 1)
- ZMYND8 (zinc finger MYND-type containing 8)
- SUCO (SUN domain containing ossification factor)
- STAT1 (signal transducer and activator of transcription 1)
- SBF2 (SET binding factor 2)
- CLINT1 (clathrin interactor 1)
- KMT2A (lysine methyltransferase 2A)
- VEGFC (vascular endothelial growth factor C)
- ETS1 (ETS proto-oncogene 1, transcription factor)
- PDE3A (phosphodiesterase 3A)
- TPX2 (TPX2 microtubule nucleation factor)
- KIAA0319L (KIAA0319 like)
- RAB5A (RAB5A, member RAS oncogene family)
- ITPR1 (inositol 1,4,5-trisphosphate receptor type 1)
- IQGAP1 (IQ motif containing GTPase activating protein 1)
- PLCB1 (phospholipase C beta 1)
- SND1 (staphylococcal nuclease and tudor domain containing 1)
- DOCK5 (dedicator of cytokinesis 5)
- HJURP (Holliday junction recognition protein)
- FHIT (fragile histidine triad diadenosine triphosphatase)
- FMNL2 (formin like 2)
- TNPO3 (transportin 3)
- CDCA2 (cell division cycle associated 2)
- OXSR1 (oxidative stress responsive kinase 1)
- AGPAT5 (1-acylglycerol-3-phosphate O-acyltransferase 5)
- PRP4K (pre-mRNA processing factor kinase PRP4K)
- RSRC1 (arginine and serine rich coiled-coil 1)
- SF3B1 (splicing factor 3b subunit 1)
- FNIP1 (folliculin interacting protein 1)
- FRMD6 (FERM domain containing 6)
- SLC39A8 (solute carrier family 39 member 8)
- BRIP1 (BRCA1 interacting DNA helicase 1)
- STAM2 (signal transducing adaptor molecule 2)
- PRKCSH (PRKCSH beta subunit of glucosidase II)
- YBX1 (Y-box binding protein 1)
- CORO1C (coronin 1C)
- MMP12 (matrix metallopeptidase 12)
- TMED5 (transmembrane p24 trafficking protein 5)
- HSP90B1 (heat shock protein 90 beta family member 1)
- BIRC3 (baculoviral IAP repeat containing 3)
- CLDN12 (claudin 12)
- LPP (LIM domain containing preferred translocation partner in lipoma)
- NUDCD3 (NudC domain containing 3)
- DMTF1 (cyclin D binding myb like transcription factor 1)
- WDR1 (WD repeat domain 1)
- ZNF133 (zinc finger protein 133)
- KLHDC10 (kelch domain containing 10)
- CKAP5 (cytoskeleton associated protein 5)
- FAM193B (family with sequence similarity 193 member B)
- PTPN14 (protein tyrosine phosphatase non-receptor type 14)
- ZNF292 (zinc finger protein 292)
- TM4SF1 (transmembrane 4 L six family member 1)
- BCAR3 (BCAR3 adaptor protein, NSP family member)
- TRIP12 (thyroid hormone receptor interactor 12)
- ZBTB20 (zinc finger and BTB domain containing 20)
- NFX1 (nuclear transcription factor, X-box binding 1)
- MBNL1 (muscleblind like splicing regulator 1)
- PARP4 (poly(ADP-ribose) polymerase family member 4)
- CD55 (CD55 molecule (Cromer blood group))
- CKAP2 (cytoskeleton associated protein 2)
- ECD (ecdysoneless cell cycle regulator)
- CA12 (carbonic anhydrase 12)
- TM9SF2 (transmembrane 9 superfamily member 2)
- ANKRD28 (ankyrin repeat domain 28)
- SMC4 (structural maintenance of chromosomes 4)
- VMP1 (vacuole membrane protein 1)
- PPP3R1 (protein phosphatase 3 regulatory subunit B, alpha)
- OPTN (optineurin)
- CDK5RAP2 (CDK5 regulatory subunit associated protein 2)

Decreased expression (100):
GAPDH, TMSB10, VIM, TGFBI, FN1, ENO1, MT2A, SERPINE1, UBC, HLA-B, SPARC, ZC3HAV1, B2M, CALD1, COL1A1, POTEF, GRB10, COL1A2, FTL, LDHA, PTMA, CCNI, TPM4, ARID4B, EEF2,
FNDC3B, ANXA5, ERC2, ACTG1, WTAP, CALU, CALR, TPT1, SERPINE2, MAP1B, ITGA3, RPL37A, HSP90AB1, SEPTIN7, LAMC1, PKM, FLNA, JUN, HLA-C, HS2ST1, FLNB, LOX, MT1X, SRPK2, BSG,
B4GALT5, FBXL7, RPS8, VDAC1, YWHAZ, TOP1, CDK6, TXNIP, PPFIBP1, PRSS23, GNAQ, AKT3, RAB1A, BMPR2, FEZ2, PLOD2, RPL23, GANAB, MAP4K4, SPAG9, HLA-A, RPLP1, S100A10, P4HA2, S100A9,
COXFA4, F3, ZNF207, TAX1BP1, SOS2, SEC31A, RIGI, SEM1, THOC2, SEC61G, FBN1, DNAJC5, RPS27A, HNRNPA1, GLG1, ATP2B4, SDC4, S100A6, SMYD3, UBE2H, WAC, SEC24D, RPS4X, ATRX, NUCKS1
